Organism: Rattus norvegicus
Source: Enrichr library TG GATES 2020
Set type: genes differentially expressed in rat or human cells and tissues after a compound
Resource: https://toxico.nibiohn.go.jp/english/

Genes (79):
Abcc9, Acat1, Adora2b, Ahctf1, Akr1b7, Arrdc3, Bcar3, Bckdhb, Bcl2l11, Bcl3, Ccdc28a, Ccna2, Ccnb2, Ccng2, Ccnyl1, Cdkn1b, Cdkn3, Chek1, Cnpl, Col4a5, Coq10b, Cpt1a, Crebl2, Ctdsp2, Ctdspl,
Cyp26b1, Cyp3a9, Dact1, Egr1, Ehhadh, Fam117b, Gnl3, H6pd, Hmgcr, Id1, Insig2, Jun, Jund, Klf11, LOC100912041, LOC102549203, LOC102552343, Lpin2, Lrrc8c, Ltbp1, Mme, Ndufaf4, Nectin2, Nedd9, Otub2,
Pak1ip1, Pclaf, Pdia5, Per2, Pkp4, Pprc1, Rcan1, Rhof, Rhpn2, Rnf125, RT1-S3, Sfpq, Sirt3, Slc34a2, Sowahc, Spc24, Tcp11l2, Tfrc, Thbd, Tmed3, Tnfrsf9, Tppp, Trmt61a, Tsku, Tuba4a,
Tubb2a, Tubb4b, Unc5cl, Wfdc2

Gene set: 3hr glibenclamide
